# Niclosamide (olamine)_SW480

Organism: Homo sapiens
Source: Harmonizome dataset Tahoe Therapeutics Tahoe 100M Perturbation Atlas
Set type: drug perturbation
Association: gene-drug perturbation associations by differential expression of gene following drug perturbation
Measurement: gene expression by RNA-seq

Niclosamide (olamine) perturbation in SW480 cell line (Tahoe Therapeutics)

Increased expression (100):
KRT18, AKAP12, RPS6, FTH1, CDH13, TPT1, RPL35A, ROBO2, PLEC, NAV2, CCND1, SLC2A1, ANO1, ITGB4, SLC5A3, RPL11, RPL13A, H1-0, SDK1, NDRG1, RPL37A, MRPS6, EGR1, IGFBP3, NTSR1,
RPS8, PTMA, KRT19, GNPDA1, RPS19, TMSB4X, PDGFA, MYOF, RPL12, BACE2, TPM4, RPL19, RPL21, RPLP0, ADGRL2, DCBLD2, MAML2, RPS2, MT2A, SYNE3, RPS12, FOSL1, IER3, LOC102724023, NPAS2,
SKAP1, RPL34, KRT8, SQSTM1, RPL35, VOPP1, CDK6, STC2, HMGA1, MTHFD1L, ANXA2, FLNB, ITGA6, RPL38, FTL, RPS13, CUX1, RPS29, SLC16A3, RPS14, RPLP1, DDIT4, RPS16, ANXA3, ESYT2,
RPS10, ERRFI1, AIG1, ACTG1, RPLP2, IGF2, S100A6, RSL1D1, S100A4, PSMA7, RPS11, PPDPF, LGALS1, NACA, PFN1, RBCK1, RPL30, BZW1, RPL27, GTF2IRD1, PPARG, ZBTB20, LRRFIP1, RPS17, NOP56

Decreased expression (100):
UBC, GAPDH, PCBP2, RPS27A, ITPR2, ENO1, HSP90AB1, AHNAK, EEF2, VMP1, ACTN4, LMO7, HSP90B1, CTNNB1, PTPN14, SFPQ, SYT1, DIAPH3, POLR2A, RPL23, SLC1A5, TNS3, MAN1A1, CTNNA1, CEMIP2,
PABPC1, NPM1, OXR1, HNRNPA1, ZNF638, TEAD1, CTNND1, MGAT5, RERE, ARHGEF12, PKM, HNRNPA2B1, LDHA, USP9X, PGK1, VGLL4, LRBA, MYCBP2, HUWE1, YAP1, JUN, DNAJC5, EIF4A1, PROX1, NONO,
OGA, TOP2A, PCLO, SMC4, ETNK1, CANX, AOPEP, TXNIP, ATAD2, RNF43, NIPBL, ZFAND3, SERINC3, EIF4A2, PCM1, MATR3, NFATC3, XPO1, POLA1, TGFBR2, ROBO1, GLG1, RBM39, RAD21, SLC2A3,
KIZ, LRPPRC, APLP2, LRP6, HNRNPDL, USP34, DDX3X, MYH9, XRCC5, FOXP1, RBM33, NKD1, ANO6, IPO7, MAGI3, CD46, ARL6IP1, ZNF292, DLG1, DYNC1H1, TNPO1, TBL1XR1, ARL15, HSPA5, ACTR3
